MYCN (DataSet_03_187)
Homo sapiens, KnockTF

Method: differential expression after knockdown or knockout of a transcription factor or cofactor; direction is not given

Most changed genes, in the source's order (500):
TP53INP1, HK2, POLR3G, MIR568, FNDC5, PROKR1, DBH, ENTPD3, CLIP3, MT1X, FJX1, C7, MIR637, RRAS, LTA4H, CNNM1, GPR137C, PPTC7, EXOSC5, PLK2, MIR1179, NT5DC3, GAB2, NOP16, EFCAB10,
FGF2, RRS1, PLXNA2, PCDHB15, TFAP4, MT2A, MRM1, RDH10, NPPC, OTOP1, PNO1, OPTN, MRTO4, GPR22, GEMIN5, CD68, GCSH, HEATR5A, DDN, RGS9, TP53INP2, APLNR, DHX37, MT1G, DNAAF9,
PCDHB14, LPAR3, SUSD4, RABEPK, PCDHB6, MPV17L, RRP12, LOC440895, ARMC9, MFSD6, CTSO, LRRC58, CPNE7, PCDHB8, MIR1185-1, PAK1IP1, BCL11A, DHX33, PDGFRL, RPL22L1, MIR154, TPPP3, PARM1, METTL1, LOC100129034,
MYBBP1A, LYAR, DDX10, SGPP2, PLXNB3, ABHD4, SYNGR3, DPH2, TSPAN33, SNN, LTK, RILPL2, UXS1, TP53I3, HRH3, EIF5B, MIR4263, TGFB1I1, HMGN5, MTHFD1L, KAT2B, MIR218-2, STRADB, DCX, PEX39,
COTL1, PWP2, NOLC1, ZNF610, PSAT1, GPR162, AKAP4, ZFP90, NOC3L, LINC02693, NAT10, KLHDC8B, CCDC86, STXBP5, KITLG, DPP6, CROT, PCDHB10, IPO4, CHEK2, MIR1252, ABAT, RGS8, HTN3, PFAS,
HOXC8, LYST, PYCR1, NOP2, DENND1B, SERINC5, STYX, RPSAP9, KLHDC1, NRARP, WDR3, GPR155, POPDC2, RSPH3, SGSH, SUSD1, NOL6, ZBTB4, PCDHB7, MLKL, PCDHB19P, NFASC, NLE1, KLF2, ACSL4,
GALNT14, MIR634, NAMPT, NUFIP1, OLFML3, FUNDC2P2, MIR620, RPIA, KAT2A, ZNF681, DDX21, DDX31, HCN2, SNHG8, GCAT, LPCAT1, MIR329-1, CTH, WDR47, MIR21, MIR4279, DNASE1L1, ARHGEF40, BAG2, NPTXR,
TDRD1, NOP14, BID, JUP, CAPN6, TMEM130, CBX6, TRIM25, DCAF4, AQP7, CLC, CPEB4, LRRTM1, MDGA1, PUS7, MIR516A1, TCP11L2, QPCTL, RRP1, MSRB2, CD320, SLC66A3, CSGALNACT2, ZNF572, DKK3,
GSTO1, MYB, MIR548H2, TXLNG, NAT1, CYSLTR2, ZNF699, ANKS6, TMEM45B, POLR3E, ERC1, QTRT1, NF2, URB2, CDK19, KRTAP20-1, RNF38, TOMM34, CADM2, IRF6, AKAP1, XRN1, SDC1, YPEL3, ZNF506,
RUFY2, ATL3, TTC21B, ARSA, ANKRD16, CMBL, CPT1A, NHP2, WDR77, OCRL, NPY6RP, NUDT11, TSPAN31, RPP40, SHC1, KDM5B, ENOPH1, LOC100272217, MIR376B, PCDHB4, TM2D1, TRMT1, CYB5D1, GPC6, IGFBP7,
MMP15, ZNF429, PRNP, DENND5B, ARMC6, TMEM100, TECPR2, ZNF22-AS1, KIF5A, CD2AP, DUSP6, MIR1205, FNDC3A, PBLD, NAT2, GCH1, PCBP3, TP53, MCHR1, CSN1S1, ABHD5, DPH1, PDZRN3, NR2C2AP, EBNA1BP2,
SOS2, LTV1, WT1, POLR3B, KLF15, TTYH2, LYRM7, MPHOSPH6, GEMIN4, INTS10, PHF10, GAS5, IRF9, TMEM219, NACAD, SERTAD4, MIR17HG, L1CAM, AQP10, MTFP1, ARID3B, SCCPDH, TYW3, HSD11B2, TOM1L2,
DDX60L, CD9, INSRR, DLX5, LCP1, POLR3H, NKRF, TMEM38B, MPHOSPH8, PLXNA3, DEPDC1B, GARNL3, TDG, MYC, KCTD7, ZNF211, STC2, SIAE, CDS2, DCTPP1, NIPA1, GTPBP2, TIMM13, STK40, ACSS2,
VTN, SRM, PRUNE2, NBEAL1, ARL9, TOX, TIMP2, RPL23AP32, ACVRL1, HIPK3, DGUOK, S100A16, NFIX, PDZD2, SCFD2, TRIM21, RRP1B, DUS1L, ANO10, TXNDC12, GNL3L, SNAR-B1, ACACB, NUDT9P1, KATNAL1,
TOP6BL, CYB561, RET, FRZB, PCDHB16, PRMT1, WDR36, CYB5D2, PCOLCE2, TSPAN8, GTF2IRD2, OGDHL, SOSTDC1, VAV2, XIAP, LRRC4C, LASP1, NOL10, APH1B, LCE2D, TMEM62, PPIF, C14orf132, TRANK1, WDR74,
NDP, EIF5A, IFI35, KLHDC8A, ZBTB20, CHST11, KDSR, PDLIM5, KIF3A, MIR519D, CCDC136, NPM3, PGM2L1, IMPDH2, LGR5, HGSNAT, CIB2, CCNG2, ZNF554, TP53RK, EFEMP2, C5, LOC730101, RIMBP2, PCBP4,
TIFA, RCL1, OCEL1, MIR29B2, RUSC2, PDCD4, RHOC, KRTAP5-3, UBXN4, FASN, PCGF6, DCLK1, RPL13P5, SH2B3, ZFP28, L3MBTL3, MIRLET7F1, PTGER3, SGK1, CPEB3, STAM2, GPATCH4, WDR12, PRMT5, S1PR2,
NOB1, AKAP5, IQCB1, SLC25A15, ASL, FXN, ANTXR2, MTAP, JAG2, PTDSS1, THNSL1, HOXD9, RUVBL1, FZD5, LRP10, YRDC, TRAP1, MIR122, PNPT1, PCDHB13, PNP, RRAS2, HOXD13, SIRPA, LNP1,
PRB4, VPS4B, KBTBD8, NIPSNAP3A, TRMT61A, ZNF536, KIF13B, PCDHB9, SNAR-C1, PTN, HOMER1, KLF12, MFSD2A, MIR548AA1, KATNB1, HECTD2, ZNF382, ZNF792, MAPK11, MAP4K2, TARBP1, TP53TG3, SPOPL, WDR35, CABLES1,
SYT4, ZNF846, TMEM63B, TEX15, ANGEL1, YDJC, TSEN2, MIR488, MLEC, CHD9, ZNRF3, ASB13, EIF4EBP1, TYSND1, CDCA7L, SUV39H2, PUS1, LMBRD2, MIR329-2, POLK, SERP2, DSEL, MIR3685, ZNF836, LCORL
